Perturbed factor: Eed (DataSet_11_260)
Species: Mus musculus
Database: KnockTF
Method: differential expression after knockdown or knockout of a transcription factor or cofactor; direction is not given

Most changed genes, in the source's order (200):
Hoxa11, Hand2, Hoxc11, Hoxc12, Hoxa10, Hoxc13, Hoxb13, Nkx2-5, Hoxd10, Hoxc10, Hoxa9, Hoxb7, Hoxa6, Cdkn2a, Mnx1, Hoxb8, Hoxd4, Hoxa13, Hoxb6, Hoxc6, Hoxd9, Hoxa5, Hoxd8, Hoxa7, Hoxb5,
Hand1, Gm53, Hoxc8, Oc90, Hoxd11, Kng2, Hoxd3, Barx1, Vax2, Hoxb9, Hoxc4, Esx1, Tbx5, Hoxa3, Hoxa4, Hoxb3, Avp, Foxe1, Lhx8, Hoxb2, Hoxd13, Cyp26c1, Hoxc9, Hmx1, Cdkn2b,
Hoxb4, Nkx2-3, Runx3, Pcp2, Nxf7, Cga, Gm6644, Ros1, Tbx10, Dmrt2, Cphx1, F13b, Cnga1, 4921504E06Rik, Pax1, Osr2, Hoxc5, Lamp5, Krt73, Nkx6-3, Hpd, Skint2, Cyp26a1, Tcf21, Ubl4b,
Krt71, Six6, Crlf1, Rbmxl2, Otol1, Miox, Nms, Trim54, Tas1r2, Eddm3b, Col14a1, Ovol2, Or2bd2, Tgtp2, Il31ra, Ccdc83, Ly6k, Fgf4, Npw, Lrrc52, Gfap, Slfn1, Cd209b, Dsc3, Nmu,
Lhx3, Tlx1, Dppa1, Gzmc, Dmrt1, Gabrp, Gm20826, Or6e1, Figla, Nhlrc4, Gfi1, Pax8, Ttc24, Nkx3-1, Vmn2r42, Actl7b, Gzmg, Mcpt2, Foxd3, Spint1, Hoxa2, Gata4, C1qtnf3, Ripk4, Lipi,
Ifi205, Slc6a5, Atp6v1b1, Klk1b24, Pax9, Prss16, Dcstamp, Krt9, Dlx4, Gpr17, Ambn, Ivl, Tm4sf19, Ropn1, Tbx15, Pdx1, Adam18, Klhdc7b, Gfra3, Tmem171, Lcn12, Chit1, Gm9758, Nkx3-2, Klf17,
Mageb2, Cldn7, Foxi2, Ppp1r27, Eda2r, Ces1e, Ctla4, Pom121l2, Itih1, Gabrd, Gm5129, Mup9, Rps15a-ps6, Tmprss11a, Foxg1, Plcz1, Bhmt, Prl2c3, Iigp1, Lbx1, Ptx4, Ldlrad2, Gsc, Mrgprx1, Foxi1,
Prss27, Mug1, Nags, Pnmt, Foxf1, Kng1, Dmrt3, Gipc3, Gh, Ifnlr1, Htra4, Igfn1, Themis3, Cldn9, Cldn3, 1700025C18Rik, Prg3, Dkk4, Obscn, Rspo4, Sowahd, Neurog3, Ankrd60, Tlx2, Glra1
